# BRD-K80970344_-666_MCF7_6.0_h_10.0_um

Organism: Homo sapiens
Source: Harmonizome dataset LINCS L1000 CMAP Signatures of Differentially Expressed Genes for Small Molecules
Set type: small molecule perturbation
Association: gene-small molecule associations by differential expression of gene following small molecule perturbation
Measurement: gene expression by L1000 assay

Increased expression (63):
1060P11.3, ABHD4, AKR1B10, AKR1C1, AKR1C2, AKR1C3, ALDH3A1, ASNS, AZU1, CAST, CCN2, CD99, CLC, CLEC2B, CLIC5, COL11A1, COL5A1, CXCL8, DDIT4, DNAJB1, ELANE, FHL2, FOSL1, GADD45A, GCLM,
GDPD5, GPX2, H2BC12, H2BC12L, HBB, HMOX1, HSPA6, KDM3A, KLF4, LCN2, LOXL2, MAFG, ME1, MMP7, NDRG1, NEB, NQO1, PIR, PLAU, PPP1R15A, PRG2, PRTN3, PTPRO, RGCC, RNASE1,
S100A8, S100A9, SEL1L3, SERTAD2, SLC48A1, SLC7A11, SPOCK1, SRGN, TGFBI, TRIM16, TXNRD1, UPP1, WNT5A

Decreased expression (44):
TFPI2 TFF1 GALNT6 SERPINA3 NR2F1 SPARC PRDX2 PDGFA GRB14 MGP CA12 SEPTIN9 IGFBP4 POSTN MREG PRPF4 KCNJ16 FDX1 CAPG LAGE3 PDE4B ADD3 SEMA3C PIP MARCKSL1
IMP3 IGFBP5 GATA3 AREG TNC MET KRT14 SPDEF CTSC NFIB SLC39A6 LGALS3BP TFAP2B SELENOT RARRES1 PLAGL1 B3GNT1 TFRC ATF5
